Set: Lenalidomide (hemihydrate)_A-172
Species: Homo sapiens
Database: Harmonizome dataset Tahoe Therapeutics Tahoe 100M Perturbation Atlas
Description: Lenalidomide (hemihydrate) perturbation in A-172 cell line (Tahoe Therapeutics)
Set type: drug perturbation
Association: gene-drug perturbation associations by differential expression of gene following drug perturbation
Measurement: gene expression by RNA-seq

Increased expression (100):
SPARC, ABCA1, HDAC9, GBE1, TRIO, PBX3, DST, LRRFIP1, MSN, SLC39A11, RHOBTB3, POTEF, PRELID2, EGFR, PTPN14, UAP1, FBXL7, VEGFC, PKM, PALM2AKAP2, MAP1B, MARCKS, ARHGEF10, NAV2, PLOD2,
DOCK5, MYADM, ADAM9, SEPTIN7, P4HB, E2F7, ANKRD36, NAV1, CSNK1A1, PRKAG2, PDIA3, ITGA3, CD109, SMC4, RASAL2, HERC4, CENPF, PCM1, SET, TPM3, AXL, RND3, MBNL2, DPYSL2, BCL2L1,
ZNF638, TLE4, IGF2BP3, COPA, KPNA4, HSP90AB1, ASCC3, RABGAP1L, CD44, NUCKS1, ZNF207, MBNL1, REV3L, AGAP1, BTBD10, ASPH, DSPP, ZNF148, GOLGA4, UACA, GLS2, DCLK2, LNPEP, PPFIBP1, RB1,
MDM2, PCBP2, TRPC1, NEK7, L1CAM, SPIRE1, DIAPH3, CHD1, ETS1, MCL1, YEATS2, KCNMA1, KLF7, MED13, HSP90AA1, PRRC2C, CRYBG3, ERBIN, BAZ1B, ABL2, ANKRD11, GULP1, SERTAD2, CUL4A, TGFB1

Decreased expression (100):
- HSPA5 (heat shock protein family A (Hsp70) member 5)
- THBS2 (thrombospondin 2)
- LOX (lysyl oxidase)
- AKAP12 (A-kinase anchoring protein 12)
- TMSB10 (thymosin beta 10)
- IGFBP3 (insulin like growth factor binding protein 3)
- AHNAK (AHNAK nucleoprotein)
- GAPDH (glyceraldehyde-3-phosphate dehydrogenase)
- COL3A1 (collagen type III alpha 1 chain)
- MT2A (metallothionein 2A)
- ABI3BP (ABI family member 3 binding protein)
- SOD2 (superoxide dismutase 2)
- FBN1 (fibrillin 1)
- COL1A2 (collagen type I alpha 2 chain)
- PTMA (prothymosin alpha)
- TPT1 (tumor protein, translationally-controlled 1)
- SERPINE2 (serpin family E member 2)
- DLG1 (discs large MAGUK scaffold protein 1)
- HLA-B (major histocompatibility complex, class I, B)
- CAVIN1 (caveolae associated protein 1)
- LOXL2 (lysyl oxidase like 2)
- ANXA2 (annexin A2)
- AUTS2 (activator of transcription and developmental regulator AUTS2)
- SLC5A3 (solute carrier family 5 member 3)
- CALM2 (calmodulin 2)
- P4HA2 (prolyl 4-hydroxylase subunit alpha 2)
- SAMD9 (sterile alpha motif domain containing 9)
- AHNAK2 (AHNAK nucleoprotein 2)
- IFIT3 (interferon induced protein with tetratricopeptide repeats 3)
- S100A10 (S100 calcium binding protein A10)
- SLC25A37 (solute carrier family 25 member 37)
- COL5A2 (collagen type V alpha 2 chain)
- FTH1 (ferritin heavy chain 1)
- PODXL (podocalyxin like)
- HLA-C (major histocompatibility complex, class I, C)
- STC1 (stanniocalcin 1)
- ERRFI1 (ERBB receptor feedback inhibitor 1)
- ZNF217 (zinc finger protein 217)
- HLA-E (major histocompatibility complex, class I, E)
- NDRG1 (N-myc downstream regulated 1)
- APP (amyloid beta precursor protein)
- ITGA5 (integrin subunit alpha 5)
- COL8A1 (collagen type VIII alpha 1 chain)
- RPS24 (ribosomal protein S24)
- UBC (ubiquitin C)
- TM4SF1 (transmembrane 4 L six family member 1)
- TNFRSF10B (TNF receptor superfamily member 10b)
- IRF2BP2 (interferon regulatory factor 2 binding protein 2)
- SCD (stearoyl-CoA desaturase)
- FRMD4A (FERM domain containing 4A)
- HDLBP (high density lipoprotein binding protein)
- INSIG1 (insulin induced gene 1)
- IFIH1 (interferon induced with helicase C domain 1)
- SEMA5A (semaphorin 5A)
- RPL35A (ribosomal protein L35a)
- DKK3 (dickkopf Wnt signaling pathway inhibitor 3)
- ELL2 (elongation factor for RNA polymerase II 2)
- CALR (calreticulin)
- ADAR (adenosine deaminase RNA specific)
- NT5C2 (5'-nucleotidase, cytosolic II)
- IER3 (immediate early response 3)
- ARL15 (ARF like GTPase 15)
- FTL (ferritin light chain)
- CANX (calnexin)
- IFITM1 (interferon induced transmembrane protein 1)
- SERPINE1 (serpin family E member 1)
- COL5A1 (collagen type V alpha 1 chain)
- KDM3A (lysine demethylase 3A)
- RPL34 (ribosomal protein L34)
- BHLHE40 (basic helix-loop-helix family member e40)
- DPYSL3 (dihydropyrimidinase like 3)
- ANKRD10 (ankyrin repeat domain 10)
- GPC6 (glypican 6)
- MXI1 (MAX interactor 1, dimerization protein)
- SLC39A14 (solute carrier family 39 member 14)
- WTAP (WT1 associated protein)
- TMSB4X (thymosin beta 4 X-linked)
- RAB1A (RAB1A, member RAS oncogene family)
- KLF6 (KLF transcription factor 6)
- APBB2 (amyloid beta precursor protein binding family B member 2)
- IFITM3 (interferon induced transmembrane protein 3)
- NFKBIZ (NFKB inhibitor zeta)
- COL6A2 (collagen type VI alpha 2 chain)
- RPL23 (ribosomal protein L23)
- MEIS2 (Meis homeobox 2)
- TMEM158 (transmembrane protein 158)
- GNAS (GNAS complex locus)
- RPL32 (ribosomal protein L32)
- RIGI (RNA sensor RIG-I)
- RAD21 (RAD21 cohesin complex component)
- ARL4C (ARF like GTPase 4C)
- YWHAE (tyrosine 3-monooxygenase/tryptophan 5-monooxygenase activation protein epsilon)
- YWHAZ (tyrosine 3-monooxygenase/tryptophan 5-monooxygenase activation protein zeta)
- DHRSX (dehydrogenase/reductase X-linked)
- HSPB1 (heat shock protein family B (small) member 1)
- SBF2 (SET binding factor 2)
- PJA2 (praja ring finger ubiquitin ligase 2)
- ZFP36L1 (ZFP36 like 1 zinc finger CCCH-type)
- ARL6IP1 (ARL6 interacting reticulophagy regulator 1)
- RPS15 (ribosomal protein S15)
